# DXO

Organism: Homo sapiens
Source: Harmonizome dataset CM4AI KOLF21J CRISPRi Gene Perturbation Atlas
Set type: gene perturbation
Association: gene-gene perturbation associations by differential expression of gene A following perturbation of gene B
Measurement: gene expression by RNA-seq

decapping exoribonuclease (NCBI Entrez Gene Database, 1797)

Increased expression (206):
HNF4A, PPP1R14C, ADH1A, PPP1R3A, TMPRSS13, XKR3, SP6, TMPRSS12, C1QTNF2, CLDN34, BIK, CLCA2, RHOXF2, MGAM2, PCDHGB6, VTCN1, SLC22A16, ALX4, GTF2A1L, MPP4, C2orf78, LHX5, TEX53, H2BC1, DPPA3,
PDCD1LG2, NPIPA7, TENT5D, GJB6, AVP, PRDX1, BTLA, TNIP3, VCX, TNFRSF6B, CLEC19A, SPINK4, CD19, DUXB, COLEC10, PNMA5, HYAL4, PTGER1, ACTL7A, ALPK2, GIMAP2, TAL2, OLFM4, GDNF, COPZ2,
APOA2, OR2J3, CSTL1, XCL1, SPINK13, RRAD, MAP3K7CL, NR1H4, GIPC3, C3AR1, OR2T8, TMIGD1, TAF9B, CYP2C9, C1QTNF9B, IFIT1B, CES4A, IRAG2, CIMAP1B, SMIM35, EZHIP, CFAP299, MEIOSIN, PLPP4, LOC124906892,
CAVIN2, SAG, DOK7, CLDN9, U2AF1, RLBP1, SLC22A10, NTRK1, CFHR3, GJA9, SIX1, MAGEB1, DAO, XKRX, MYL10, UGT2B4, FAM228A, HTR3C, DDTL, POLR2L, GAPDHS, CATSPERH, GOLGA8K, KLF2, NANOGNB,
OPRK1, OR56A3, TUBA8, CT55, TCEA3, GNA15, TMEM132E, CCDC152, CABP5, HGFAC, GBA3, ERMN, KRT15, PRSS54, ACSM1, OAZ3, TDRD10, CPA3, SMPD1, C10orf105, OR6V1, CRABP1, FAIM2, GFY, NYX,
TPPP2, PRR35, C8G, SAMD5, C8orf89, ART1, LMOD3, NUPR1, IFNL4, PCDHGA4, TBC1D26, NUTM2D, POTEF, PRAP1, TEX35, PRG2, ST18, BPIFC, TGM4, ASCL1, SDSL, AMDHD1, KCNK10, CEACAM20, IL17B,
IFT57, CETP, CYP2W1, SPX, KCNU1, SLITRK2, STEAP4, WFDC11, ZNF534, ASCL2, GLT6D1, ATP5MG, TMEM196, CMSS1, CLPSL1, MCAT, KIAA1586, ZCCHC8, BAZ1A, LCMT2, CALM1, ARHGEF10L, APPL2, FOXRED1, MGAT4B,
PSMD4, TM6SF2, SLC28A2, GABRG3, CXCL1, SETD2, PHF2, NECAP1, PLAAT1, SNN, TAC1, DBN1, CIT, SLC7A10, JPH4, PSMC1, ZNF429, RAD23B, KHDC1, NECTIN1, EEIG1, RAB2A, PRIM2, R3HDM4, C1orf56,
SGO1, STMP1, RPL22L1, ALS2CL, SRF, NAA35

Decreased expression (91):
- FOS (Fos proto-oncogene, AP-1 transcription factor subunit)
- CUL4A (cullin 4A)
- ANKRD50 (ankyrin repeat domain 50)
- FAM47E (family with sequence similarity 47 member E)
- OAS3 (2'-5'-oligoadenylate synthetase 3)
- BHLHE41 (basic helix-loop-helix family member e41)
- FSTL3 (follistatin like 3)
- SLC1A2 (solute carrier family 1 member 2)
- PCDHAC1 (protocadherin alpha subfamily C, 1)
- C6orf120 (chromosome 6 open reading frame 120)
- IBTK (inhibitor of Bruton tyrosine kinase)
- ZBTB8A (zinc finger and BTB domain containing 8A)
- ZNF561 (zinc finger protein 561)
- URB1 (URB1 ribosome biogenesis factor)
- ARMC5 (armadillo repeat containing 5)
- MAP1LC3B2 (microtubule associated protein 1 light chain 3 beta 2)
- TLE6 (TLE family member 6, subcortical maternal complex member)
- ZAR1L (zygote arrest 1 like)
- MUSTN1 (musculoskeletal, embryonic nuclear protein 1)
- AIPL1 (AIP like 1 HSP90 co-chaperone)
- FMO2 (flavin containing dimethylaniline monoxygenase 2)
- ALDH8A1 (aldehyde dehydrogenase 8 family member A1)
- CPLANE2 (ciliogenesis and planar polarity effector complex subunit 2)
- TMC3 (transmembrane channel like 3)
- NAA11 (N-alpha-acetyltransferase 11, NatA catalytic subunit)
- SHISA3 (shisa family member 3)
- SHCBP1L (SHC binding and spindle associated 1 like)
- MUC1 (mucin 1, cell surface associated)
- IAPP (islet amyloid polypeptide)
- SPDYE6 (speedy/RINGO cell cycle regulator family member E6)
- PCDHA5 (protocadherin alpha 5)
- CCR6 (C-C motif chemokine receptor 6)
- APC2 (APC regulator of Wnt signaling pathway 2)
- FYB2 (FYN binding protein 2)
- DNAJB7 (DnaJ heat shock protein family (Hsp40) member B7)
- FOXP2 (forkhead box P2)
- P2RX2 (purinergic receptor P2X 2)
- TEX11 (testis expressed 11)
- RPS21-DT (RPS21 divergent transcript)
- ADGRL2 (adhesion G protein-coupled receptor L2)
- BMX (BMX non-receptor tyrosine kinase)
- CSDC2 (cold shock domain containing C2)
- PDCD1 (programmed cell death 1)
- TTLL10 (tubulin tyrosine ligase like 10)
- OR14A16 (olfactory receptor family 14 subfamily A member 16)
- HLA-DOB (major histocompatibility complex, class II, DO beta)
- SYT13 (synaptotagmin 13)
- RMDN2 (regulator of microtubule dynamics 2)
- HMGCL (3-hydroxy-3-methylglutaryl-CoA lyase)
- SEPTIN4 (septin 4)
- PIERCE2 (piercer of microtubule wall 2)
- AGPAT5 (1-acylglycerol-3-phosphate O-acyltransferase 5)
- C19orf25 (chromosome 19 open reading frame 25)
- RALGAPA1 (Ral GTPase activating protein catalytic subunit alpha 1)
- PCDHA6 (protocadherin alpha 6)
- BBS1 (Bardet-Biedl syndrome 1)
- HACD1 (3-hydroxyacyl-CoA dehydratase 1)
- PRPH2 (peripherin 2)
- HMX2 (H6 family homeobox 2)
- ERBB4 (erb-b2 receptor tyrosine kinase 4)
- COL28A1 (collagen type XXVIII alpha 1 chain)
- SULT1C4 (sulfotransferase family 1C member 4)
- CSGALNACT2 (chondroitin sulfate N-acetylgalactosaminyltransferase 2)
- COL9A1 (collagen type IX alpha 1 chain)
- STIM1 (stromal interaction molecule 1)
- NFATC3 (nuclear factor of activated T cells 3)
- CFD (complement factor D)
- AP3S1 (adaptor related protein complex 3 subunit sigma 1)
- NKAIN1 (sodium/potassium transporting ATPase interacting 1)
- DAB2IP (DAB2 interacting protein)
- OXCT1 (3-oxoacid CoA-transferase 1)
- B3GALT5 (beta-1,3-galactosyltransferase 5)
- STRIP1 (striatin interacting protein 1)
- TRIM4 (tripartite motif containing 4)
- PAK1IP1 (PAK1 interacting protein 1)
- LRRC57 (leucine rich repeat containing 57)
- LIMA1 (LIM domain and actin binding 1)
- CDK5RAP2 (CDK5 regulatory subunit associated protein 2)
- ZFP2 (ZFP2 zinc finger protein)
- KLRG2 (killer cell lectin like receptor G2)
- ITFG1 (integrin alpha FG-GAP repeat containing 1)
- LRRTM3 (leucine rich repeat transmembrane neuronal 3)
- WIPF3 (WAS/WASL interacting protein family member 3)
- HAPSTR1 (HUWE1 associated protein modifying stress responses)
- FAN1 (FANCD2 and FANCI associated nuclease 1)
- CERS4 (ceramide synthase 4)
- TBK1 (TANK binding kinase 1)
- MEAF6 (MYST/Esa1 associated factor 6)
- AURKC (aurora kinase C)
- RASGRF1 (Ras protein specific guanine nucleotide releasing factor 1)
- GRAMD2A (GRAM domain containing 2A)
